CRCGN009_HEPG2_24H:L10
Homo sapiens, Harmonizome dataset Carcinogenome Chemical Perturbation Carcinogenicity Signatures

4,4'-thiobis(6-tert-butyl-m-cresol) 5.0 um perturbation at 24 h in HEPG2 (Carcinogenome)

Set type: small molecule perturbation
Association: gene-small molecule perturbation associations by differential expression of gene following small molecule perturbation
Measurement: gene expression by L1000 assay

Increased expression (48):
RPL39L, CNPY3, TIAM1, PCK2, DIPK1A, TRIB3, MTHFD2, EIF4EBP1, PPP1R13B, BACE2, LPAR2, IKBKE, MLLT11, INPP4B, DDIT4, E2F2, CBR3, INPP1, CEMIP2, FAT1, MYC, VAT1, PHGDH, NPDC1, CCP110,
CARMIL1, DSG2, FAIM, ABHD6, PEX11A, RRAGA, DDTL, AARS1, MTERF3, GATA3, ATF4, KLHL9, EPHB6, DHPS, LY96, TPD52L2, RFNG, STIMATE, CASP2, INF2, CDK5RAP3, KDM5A, PFKL

Decreased expression (60):
GNAS, HERPUD1, TCTN1, PLK1, FASTKD5, B4GAT1, CNDP2, DHRS7, C2CD5, EGF, ZNF274, LDHD, ST6GALNAC2, COX6B1, IARS2, DNM1L, PCNA, POLR2I, FHL2, HSD17B11, HMGCR, CCNB2, MAP4K4, HMGCS1, CAPNS1,
CYTL1, MELK, MYBL2, NSDHL, TLE1, MEOX2, CETN2, DHX29, ALDOC, NFKBIA, PGAM2, SUV39H1, TAF7L, IDI1, NME5, COX7B, SPHK2, CRYBB1, CDK1, SACM1L, VBP1, PGAM4, NDUFB11, COXFA4, KRT36,
SLC25A3, NKX2-5, PGCKA1, SCTR, PSMA2, MED21, YTHDF1, ELSPBP1, LDHB, NUP62
